Organism: Homo sapiens
Source: Harmonizome dataset NIBR DRUG-seq U2OS MoA Box Gene Expression Profiles
Set type: drug perturbation
Association: gene-drug perturbation associations by differential expression of gene following drug perturbation
Measurement: gene expression by RNA-seq

Increased expression (2):
APRT CALM2

Decreased expression (12):
GGA1, RAD54L2, ENDOV, PTDSS1, CYFIP1, ST3GAL2, SEC11A, BCL2L1, SAE1, CISD2, SLC38A10, TTYH3

Set: BD-61-OO16_0.01uM
Dose=0.01uM, 2-[[5-chloro-2-[2-methoxy-4-(4-methylpiperazin-1-yl)anilino]pyrimidin-4-yl]amino]-N-propan-2-ylbenzenesulfonamide, Focal Adhesion Kinase (FAK) Inhibitors targeting PTK2 (Novartis, 10460099)
Link: https://pubchem.ncbi.nlm.nih.gov/compound/10460099
